Organism: Homo sapiens
Source: Harmonizome dataset Tahoe Therapeutics Tahoe 100M Perturbation Atlas
Set type: drug perturbation
Association: gene-drug perturbation associations by differential expression of gene following drug perturbation
Measurement: gene expression by RNA-seq

Increased expression (100):
HSPA5, HSP90B1, NDRG1, RACK1, FN1, ERO1A, EEF2, PABPC1, HSP90AB1, S100A6, ASPH, NPM1, RPS8, CALR, HMGB2, GOLGA4, ARRDC3, ATP1B1, HNRNPA2B1, GPRC5A, TMSB4X, PJA2, RPL26, EEF1A1, HNRNPA1,
EIF1, ELL2, RPL8, LAMB3, RPL12, RPL23, RNF145, ITGB1, UBA6, FTH1, PTMA, HNRNPH1, SLC38A1, RPL30, MARCHF6, MYH9, MAL2, RPS12, NUP58, RAD21, RPL11, RBPJ, NACA, EZR, YBX1,
FAM13A, NPEPPS, SREK1, RPLP1, RSRC2, RBM25, TXNRD1, RPL37, EEF1G, BHLHE40, RPL32, TOP2A, MATR3, SET, HSPA8, RPL37A, RPL3, CANX, NUCKS1, RPS6, PLEC, MBOAT2, IGFBP3, RPS3, RPS19,
ANXA1, G2E3, NAMPT, RHOA, RPS13, TPM3, RPS4X, RPL17-C18orf32, TRIO, KMT2E, RPLP0, NCKAP1, NAP1L1, NME2, EIF4G2, DHX9, PRRC2C, GBE1, TPT1, VEGFA, KTN1, CCNL1, VIM, UPP1, TRA2A

Decreased expression (100):
LPP, ITGA2, SAMD4A, ZSWIM6, EXT1, LIMCH1, FBXO32, EFNA5, ZBTB20, IFI6, MAP3K13, GAPDH, TANC2, ARHGAP20, MCU, WSB1, INPP4B, MX2, MAML2, ABL2, PLSCR1, RNF213, ARHGEF3, DDX60, AKAP13,
RAI14, SOX4, AHNAK, PGBD5, PATJ, PDLIM5, RIGI, LMO7, ARIH1, IFI16, TNFRSF21, MYO6, VCL, SPATS2L, DDX60L, IFI27, SIPA1L1, TIMP2, PARP14, FUT8, FBXO34, ANKRD17, BPTF, CCND1, TAOK1,
PICALM, ATXN1, SVIL, CASK, STAT1, RASAL2, ETV6, PALLD, PTPRK, INTS6, POTEF, ATOSA, ARF4, RALGPS2, PPP2R3A, NABP1, KCNQ5, RAB11FIP1, CDK13, RASA2, FBXL2, H1-0, ABCA1, EXOC4, ARHGAP5,
NUFIP2, RUNX1, GOLGB1, RAD51B, IFIT3, KAT6B, AFF1, GLS2, MDK, HMGA2, FNIP1, CUX1, BLZF1, ANKIB1, AP3B1, IGF2BP2, NSMCE2, ASH1L, MAP4, BAZ1A, MACC1, ZHX2, UBE2H, SLC20A2, DSG2

Gene set: Levobupivacaine (hydrochloride)_NCI-H2347
Levobupivacaine (hydrochloride) perturbation in NCI-H2347 cell line (Tahoe Therapeutics)
